GSE169155 1 V 2 ACETAMINOPHEN MOUSE
Mus musculus, Enrichr library RummaGEO DrugPerturbations 2025

Study: GSE169155
Set type: genes differentially expressed after treatment with a drug or compound
Resource: https://rummageo.com/

Up-regulated or higher (21):
Acacb, Arhgef37, Ccdc8, Elovl5, Fgf7, Glp2r, Hdac10, Hmgcs1, Idi1, Kcnmb2, Mcf2l, Mpg, Mvd, Myh7b, Pald1, Plekhm3, Rdh11, Samd15, Sc5d, Supt20, Tex38

Down-regulated or lower (13):
- Gjb6 (gap junction protein, beta 6)
- Kcnt1 (potassium channel, subfamily T, member 1)
- Pnoc (prepronociceptin)
- Izumo1 (izumo sperm-egg fusion 1)
- Kctd4 (potassium channel tetramerisation domain containing 4)
- Lrrc66 (leucine rich repeat containing 66)
- Scgb3a1 (secretoglobin, family 3A, member 1)
- Suds3 (suppressor of defective silencing 3 homolog (S. cerevisiae))
- Deptor (DEP domain containing MTOR-interacting protein)
- Tomt (transmembrane O-methyltransferase)
- Ldhb (lactate dehydrogenase B)
- Hsd17b10 (hydroxysteroid (17-beta) dehydrogenase 10)
- Prcd (photoreceptor disc component)
